lincIRX5 experiment 7
Homo sapiens, LncRNA2Target, expression changes after lncRNA knockdown or overexpression

Genes that go up (1221):
LYN, EVL, IL11RA, DEDD2, TMEM42, PDE6B, MIF, TCEA3, CCL26, KLHL24, PTOV1, NUMBL, TPPP3, C8orf82, NKAPL, NME4, GSTM5, NPHP3, HHLA1, LOC100505715, TRPT1, ZFR2, SPACA9, SERPINI1, NUMA1,
AGPAT1, CYP26B1, ZNF223, CBLN3, GPSM3, ITGA8, TPST1, PIP, TSPAN18, PGRMC2, GJC2, NTNG2, ZNF462, BBS1, PLPPR2, GHDC, APBA3, BEX1, GAP43, MMD, YPEL2, MUM1, TAPBP, WWOX, DOK5,
UBE3D, WFDC3, BHMT2, H2BC21, COL7A1, IMPA2, PMEPA1, WHR1, TRIB2, PIGT, LINC00838, PTPRS, SGCG, TPSAB1, GLIS1, SMCR5, ANKMY2, DNAL4, METTL25, SAMD9, MARCKSL1, NEFM, KLF11, SHISA4, ACP3,
EVA1C, MAP2K5, GNE, TBX3, CTSH, PEG3-AS1, TGFB3, PLOD2, CPT2, RRH, LMBR1L, KIRREL1, LOC100505555, PFKFB4, IFRD1, SLC25A26, EGLN3, CDKN1C, KCTD15, TRAF3IP2, SNHG16, RPP25L, COL6A1, MTR, MAML1,
TXNIP, LOC100132078, ECRG4, RNF141, FKBP11, YPEL3, ZMYND12, KLLN, CYP2A13, C1QTNF1-AS1, DBP, CELF2, IFI6, LRRN3, A1BG, CRY2, DIPK2A, CHST14, FGF14, MMP9, PCDHB8, ST6GALNAC1, H1-4, WIPI2, ADAMTS10,
ABCC3, POPDC3, RNF135, LOC100286925, MMP19, RNF103, IQCK, CEPT1, PLOD1, CREB5, ZNF766, NIM1K, TNIP1, UPK1A, TANC2, FBXL16, DGAT2, COL18A1, PTGFRN, IRF2BP2, DNAJC12, TEAD2, TSKU, CCN4, HTRA1,
PCSK1, HCST, DAAM2, LIMS1, PDE4C, CPE, MEPE, SEPTIN9, CCL5, TMEM134, OGFOD3, ALDOA, ITPR1, SOX4, FBXO41, SLC75A1, NARF, ARB2A, TNC, ANGPTL4, LOC283070, KRABD5, ZNF582-DT, NR0B2, APCDD1L,
PDCD4, ZNF250, NOX4, RAB20, PICSAR, FAM110B, TBXA2R, TGFB1, MRC2, B4GALT1, RAB12, VAMP8, POLD4, ALKBH5, COL5A3, ETV6, TCF3, GFOD3P, TREM1, LRFN5, PAPLN, NDRG1, CTNNB1, MAP1S, SFXN1,
FOXO3, FNBP1L, KCNH3, GRIK1-AS2, ZNF587, COL6A6, SIX5, SH3BGR, RELA, RIN1, C20orf202, ELF2, ACTRT3, C17orf100, P4HA3, ERGIC1, PLXND1, PFKL, BMP1, PSMG3-AS1, GOLGA8A, DHRS3, RGL1, MINCR, DORIP1,
SLC41A2, NFKBIA, HNRNPL, PHF1, ISLR, ADAM12, ZSCAN2, CCL20, PDLIM4, NINJ1, SYT17, DEPTOR, CA9, PPIC, LONRF1, CH25H, ZFPM1, ZNF627, ECH1, A4GALT, DYNC2I1, P3H3, LZTS2, LINC00663, RAI1,
GUSB, CD72, CDR2L, LRMDA, RREB1, ZNF862, TFAP2A, ABCD1, PLSCR4, PDGFA, FNDC1, DCP1B, LINC01139, SERPINB9P1, SAT1, GFPT2, SOX12, LINC00973, WNT2, HMOX1, SMG6, COL8A2, GDNF, SPMIP4, PIGV,
GIP, TTTY14, SIL1, OSBPL5, DCHS1, HLX, MSX2, SALL2, HLA-G, GJA1, DYRK1B, FBXL20, MST1, ADIRF-AS1, NES, ST6GALNAC2, LDOC1, MIR210HG, ZNF362, NEFL, SHFL, FAM228B, BAG6, ADA, RARRES2,
ZBTB25, TYMP, CTSO, NKIRAS2, NEAT1, LAMA5, DYRK2, BRD1, PLEKHM2, ICAM4, TMED5, NR4A3, CHPF2, GIGYF1, SLC17A7, HMCN2, DDIT4, VASN, SLC25A36, PHF5A, ITGA5, R3HCC1, SYCE1, PER2, CD276,
CHD3, GRB10, CA12, INHBE, CIRBP, MXRA7, SHANK3, SEC14L4, CRABP2, EML2, EFS, TWIST1, LITATS1, ICAM5, LAMB2, PDZD4, DGKD, CARD11, PCDHB6, TNFAIP2, F2RL1, SNED1, DCAKD, HGD, NCK2,
C2, CTF1, CD1D, GPX7, LRRC56, PEX5, SLC16A3, UNC5B, MDGA1, TMEM63B, COQ4, ZNF667, CCDC149, GOLGA5, DDR1, ZNF516, HILPDA, MEX3D, AK4, GUCD1, SELENOM, BCL10, TK2, SIN3A, RBM4B,
MEG3, FRAS1, PCMTD1, ATP9A, BRD3, ZNF133, PIGP, IL36B, BCKDHA, CTBP1, LRRC32, OSTCP1, KRTAP4-5, HSPB6, MAF, PKD1, TSHZ1, MMP27, HPSE2, PTPRF, RHOU, MYO1G, TNS1, TMOD1, AEBP1,
A1BG-AS1, SMIM19, TENT5A, RNF121, TAC3, SSC5D, ZFTRAF1, CGREF1, EMC10, ARSB, C19orf18, PTK7, PRKACG, CMTM3, FBLN1, LINC00339, MT1F, PDIA5, GPR137B, ZMIZ1, DYNLT3, CALHM2, ING2, GAS7, IGFBP5,
IFI27, PCDHB5, USP20, WNT5A, ASB3, C14orf132, UBE2E2, FAM193B, GJB5, LOC100507054, GSTA4, MBD5, ARLN, ZFAS1, ZMIZ1-AS1, C12orf60, AHR, MSC-AS1, MMP10, DNAAF11, RNF128, GLDN, CERCAM, CSF3, TFAP2A-AS1,
C2CD4A, CA11, RPPH1, RAB11B-AS1, CCNG2, IGF1R, BMP8B, FLJ30064, MYOM2, NLRX1, COX20, JRKL, TGFB2, JAM2, SATB1, LINC00520, BEST1, FHOD1, CD1B, ECHDC2, ZBTB4, HLA-C, YPEL4, NISCH, CXCL5,
EEF1A2, IL20RB, IGFBP6, RAB11FIP5, STC2, ARRDC3, DCLK1, BACE2, PLIN2, SFRP2, LINC00865, NEK6, KRT79, KDM3A, METTL25B, CXCL2, CIMAP1B, RAI14, DEFA5, ACYP2, CD248, MYO1D, RRAGD, MDK, GPRC5C,
STT3A, KIAA0319L, ZNF175, GALNT18, AMFR, CST7, ULK1, DLGAP1-AS1, DYM, TET2, OSER1-DT, P4HA2, ADPRM, OBSL1, PREX2, LGALS12, SHD, CLEC11A, JDP2, CPZ, ARHGAP45, GAA, ATF3, CELSR1, TMEM52B,
THRAP3, SUMF1, TMEM161B-DT, TNFRSF21, CACNA1A, ENGASE, MCHR1, PGLS, SCARB1, STK38L, TNRC18, EGLN1, CILP, INKA2-AS1, SUMF2, DEPP1, DACT1, ZBED6, ANKRD37, CHPF, ACP5, ST20-AS1, METRNL, PEDS1, LHPP,
LLGL1, KY, IFI27L1, DPP7, GFRA2, AMT, TBKBP1, RASL10A, RETREG3, ESCO1, CDC42SE1, NDNF, TMEM190, SVBP, PRDM1, LYPD3, ACTMAP, GAL, ANKRD52, ERO1A, PSORS1C3, STK35, MGP, PLPP2, PIM1,
RNF32-DT, ZNF274, PRR29, CFAP206, QSOX1, ASPA, LTBP3, NAT16, RETREG2, ADGRG1, FKBP10, MAST3, AIRE, FAM162A, NPR2, PPP3CA-DT, TMEM158, HK2, CDIP1, PEX11G, HCCAT5, MAN1C1, ZKSCAN7, TDO2, TMEM107,
ECM2, VKORC1, PRR14L, PCDHB2, CYP1B1, HOXC13, MAPK7, CCDC102A, COL6A2, IL33, TIMP1, INTS6-AS1, TPRA1, KRTAP4-1, SSR4, POSTN, RBP1, GATA6, TCTN1, SPATS2, MAGI2, DMRTA1, CTBP1-DT, IQCF1, MMP2,
KIAA2013, SPRY2, EDNRA, CUX1, PRKAB2, MRPS6, RNF44, GPC4, ITM2B, IGSF22, PPM1M, FAM162B, SSH3, VNN1, MAFF, SEMA4C, RASD1, L1CAM, ING4, KIAA1755, TMEM200B, MAP4, RFTN2, EGR2, CMYA5,
LOC100505794, MT3, VPS37D, DHFR2, DAAM1, C6orf62, UNC79, VASH1, DOCK6, SLC6A8, BTG3, TRIM61, P3H1, LOC729224, FAM43A, MEX3A, PLCG1, COPG1, KIZ, ACRBP, NINJ2, NUP214, CHASERR, DELE1, BAX,
SLC25A28, RBM4, LOC100507353, TMEM225B, MBOAT7, SERPINB2, GABARAPL1, TAF15, SHH, AMPD3, JARID2, TNFAIP1, C1QTNF1, TNR, TP53INP2, LDB1, DDN, RSPH9, LSM14B, GPR155, ZNF691, KDM4B, PHF21A, DVL3, LIMK1,
PGAP3, H2AC8, PLD2, C10orf71, TEF, TP53I11, ARAP1, CXCL14, COL4A2, DNM3OS, MCEE, TAB1, RALGDS, TMEM91, GPR153, STK11, CFH, DPT, ITGB3, TRIM8, RARRES1, PCGF2, OLFM1, MAGEF1, ARHGEF37,
CYBA, MAP1LC3A, UST, NMB, KLF10, TULP4, CPQ, SLC15A4, TLE3, MGAT4B, NCBP2AS2, RBP5, AHRR, C11orf96, ZNF503, PHETA2, PRDX4, TGFBI, TLE2, DCAF16, DDX6, PPP1R13L, ROBO3, ZBTB47, ITGB5,
SARAF, PCDHB7, BDKRB1, RELL1, PRKCZ, CYB5D2, LOC100506797, CXCL3, TBC1D19, KISS1R, IMMP2L, DLG5, LY75, CAPN5, LRRC75B, ARHGEF40, ZFP3, ZNF800, N4BP1, FGD5, RNASE1, PCBP3, ATXN7L3B, HYAL3, SERINC3,
CD151, SYNPO, BPIFB2, SNHG28, MCOLN3, CDH13, NFIL3, ADSS1, MEF2D, EFEMP2, CTBS, H3C4, PHC2, CNIH2, CERS5, COL5A1, RTN2, B4GALNT3, LIAT1, SIRT5, PAPPA, NR1D1, MELTF, PCED1A, FBXL12,
LARP6, ATOSB, ZNF652, PGK1, ADAMTS13, ZNF610, VEGFA, SLC27A3, TCTN2, TSPAN11, CFD, KLF7, ZNF385D, ABHD14A, DNMT3A, EOLA1-DT, ALDOC, NATD1, TMEM35B, HLA-A, IL6, PITPNM1, IGFBP3, LOC100270804, INSR,
SPAG4, KIF1C, MAML3, PIWIL4, RIN3, GXYLT2, DARS1, TMEM258, ADAMTS2, FBXL4, ADIRF, ATP2B1-AS1, PCDHB16, TTLL6, IL13RA1, DACT3, SBSN, CSTA, GCC2, TPBG, ADGRA2, PLPP4, SLC9A3-AS1, CDC42BPB, LOC100506922,
GSTA3, THBS4, SDCBP2-AS1, SEMA6D, CTTN, CST3, PTHLH, R3HDM2, H1-2, BCKDK, LIN7B, MIR124-1HG, SNAPC4, KANSL1-AS1, CTDSP1, ABL1, TCN2, ABCC1, NME3, H2BC7, PTGIS, FANK1, WBP2, SUPT5H, LY6E,
IFITM10, RRAS, IRF2BPL, ALDH3B1, MFAP2, PTPRU, ATP8B2, PIK3CD, S100A6, GSEC, TMEM45A, SRPX2, GPR146, OTUD1, GRAMD1A, SLC40A1, MIDN, MYH15, PCAT6, ABCB4, PDE4B, ITGA2, ADGRB2, PTGDS, CCDC8,
IDI2, TRADD, FAM234A, RASGEF1A, IL11, P4HA1, APLP1, SCAPER, GRINA, G0S2, EGFL7, TUSC1, TMEM198B, SPATA19, MMP14, CYTL1, GOLGA2, MAN2B1, IFNGR2, CFAP73, RSPH3, ARHGAP15, SOD3, HSPB2, ZSCAN18,
RGMA, FAM186B, WDR93, GCA, NOA1, MXI1, SPON2, DDT, RNASET2, PCDHB15, CBLB, KLHL25, C3, LINC00847, PF4V1, PAIP2, ZFYVE9, CHRNA9, CHST12, H2BC5, SIGLEC6, B3GNT9, MMP12, INSIG2, ALX3,
CFAP68, IGFBP4, SH3PXD2B, CNFN, PHYKPL, PROK1, GPT, CRLF1, EPHB4, CST4, BCAR1, SPEF1, SRD5A1, PXDN, IL13RA2, CHID1, CDNF, FMOD, TBC1D22A, LINC00968, ZNF524, CHST11, CXCL6, NDRG4, FAM174A,
PCYOX1L, ZNF667-AS1, KLK14, NEBL, H2AC15, BMF, SEL1L, ZNRF1, ABCA2, TMEM94, SHC4, MUC1, EBI3, OPN3, HOXC11, PLAGL1, SYCE1L, OXLD1, GLIPR2, TCIM, RAB40B, AGRN, PARP6, PODN, MKNK2,
APOC3, C3orf80, LINC01503, TMEM129, ZC3H12D, SLC27A1, CSMD2, NPDC1, ACVR2A, CHIC2, UBAP1, SMAD7, CDIPTOSP, COXFA4L3, REG1A, TPI1, POGZ, LRP3, HECA, CASC15, SERPING1, IDUA, SLIT3, ADORA1, GNPTG,
FBRSL1, SLC26A10P, STK16, WNT3, FGF7, ABR, STX17-AS1, PNRC1, TRARG1, MAFB, ST3GAL1, BEND5, SFXN3, TNFRSF13C, PLAUR, CADM1, CTSF, PNMA2, LARGE1, DNASE1L1, PLEKHA4, C1orf94, C12orf57, CYP21A2, POU6F2,
CAMLG, COL1A2, DLK1, ARL14, MROH6, TCEAL7, SEZ6L2, ORAI3, DYNLRB2, MIR3936HG, PPP1R3E, SLC6A6, MLLT3, SBSPON, ATG2A, KDM5B, PSD2, NENF, MAN2B2, CCDC28A, MST1L, MEIS3, COLGALT1, CRIP1, ARHGEF25,
JUNB, VLDLR, FBXW4, MTHFD2L, CDKN2A, DLX1, RNASE4, PGM1, BCORL1, DNAJB5, SGPL1, TTYH3, GBGT1, MFSD12, HOXD11, OCEL1, CFAP96, MT4, TSPYL5, RNF130, CYP3A7, LINC02381, SMIM20, DUSP4, FAM89B,
BOLA1, HLA-J, FBLN2, H1-0, INAFM1, HLA-F, PDK4, TSSK3, SRD5A3, YBEY, NPBWR1, MAP3K4, GRIN2D, ANKZF1, LOC100507557, CD320, ARHGEF17, NFE2L3, EPB41L4A-AS1, C6orf52, TCEA2, ARF5, BAIAP2-DT, HSD17B1, RNF227,
ETFB, ZDHHC14, SPSB3, ZNF558, BCL3, TMEM132A, LOC100287576, NOP53, SLC35H1, HEIH, SFRP4, ZNF395, ARSD, RGL2, SLC2A5, SATB2, CALML3, CD38, IL24, CDYL2, LZTS3, ZC3H12A, BNIP3, MTHFD2, LOC100049716,
GBE1, RNF187, SOX8, ENO2, TSPAN33, ZNF436-AS1, ZNF518B, ZNF581, ZNF7, FBXO40, CSNK1E, ADAMTSL4, ZFAND3, BBLN, SLC12A7, KDM6B, ORMDL3, ZSWIM8, KCNS1, RGS9, FNDC4, BOC, OFD1, ASNS, IFI30,
GABRE, PITPNA-AS1, TMED9, PPDPFL, DHRS4-AS1, CLCN2, SERPINA1, ZCWPW1, EFNA3, DPYSL4, ZFTA, GGACT, BET1L, DIXDC1, CSAD, KCNK16, NSMCE1, GRN, GLB1, GRIK2, DNAAF9, PCK2, BNIP3L, DUSP28, TMEM98,
CCDC186, BGN, NFKBIZ, ANXA10, WDTC1, SYNGR1, EIF5A, SYVN1, ANG, GATAD2A, TRIQK, PIGC, KIF13B, PYGL, WHRN, MARK4, PPP1R36, CTH, PENK, LRP4, SPOCK1

Genes that go down (1351):
AADAT, AASS, ABCB10, ABCC9, ABCD3, ABCE1, ABCF1, ABCF2, ABCF3, ABHD17B, ABL2, ABRACL, ACACA, ACAD8, ACAD9, ACAT2, ACER3, ACSL3, ACTR1A, ACTR2, ACTR3, ADAT1, ADI1, ADK, AEN,
AGTPBP1, AIFM1, AIFM2, AIMP1, AK5, AKAP12, AKAP8L, AKIP1, AKTIP, ALDH1A1, ALDH1A3, AMMECR1, ANAPC7, ANKFY1, ANKRD35, ANKRD39, ANKRD54, ANLN, ANXA1, AP1G1, AP2M1, AP3B1, APC, APEH, API5,
APOBEC3C, APPL1, APPL2, AQR, AR, ARF1, ARFGEF1, ARFGEF2, ARG2, ARHGAP11A, ARHGAP29, ARHGAP42, ARHGDIB, ARHGEF28, ARL2BP, ARL5A, ARL5B, ARL6, ARMCX5, ARNT2, ARPC2, ARPP19, ARSJ, ARSK, ASAP1,
ASB9, ASCC3, ASPM, ASPSCR1, ATF6, ATG4A, ATG4B, ATIC, ATL1, ATP5F1A, ATP5F1C, ATP5PB, ATP6V0D1, ATP6V0E2, ATP6V1A, ATP6V1C1, ATP6V1D, ATP8B1, ATPSCKMT, ATR, AURKA, AURKAIP1, AZIN1, B3GALNT1, B3GNT2,
B3GNT5, BABAM1, BANF1, BANK1, BAZ1A, BBS7, BBS9, BCAT1, BCCIP, BCL2L1, BCLAF1, BIN3, BIVM, BLCAP, BLTP2, BLVRA, BMAL2, BMP2K, BMP4, BMPER, BMS1, BNC1, BNIP2, BORA, BORCS8,
BRD7, BRMS1, BTAF1, BTBD1, BTBD3, BTRC, BUB1, BUB1B, BUD31, C1QTNF2, C2CD5, C3orf38, C3orf52, C4orf33, C4orf46, C5orf22, C8orf33, C8orf88, CAB39L, CAD, CALD1, CALM1, CALM2, CALU, CAMK1,
CAMK2D, CAND1, CAP1, CAPG, CAPNS1, CAPSL, CAPZA2, CARS2, CASD1, CASP1, CAV1, CAVIN2, CAVIN3, CBX5, CCAR1, CCBE1, CCDC124, CCDC125, CCDC134, CCDC18, CCDC22, CCHCR1, CCN3, CCNB1, CCNT2,
CCNYL1, CCSER2, CCT2, CCT3, CCT6A, CCT7, CDC123, CDC25C, CDC27, CDC37, CDC42EP3, CDIN1, CDK5, CDK5RAP3, CDK7, CDKL1, CDKN3, CEMIP, CENPE, CENPF, CENPH, CENPI, CENPU, CEP128, CEP192,
CEP20, CEP70, CEP83, CEP89, CFAP97, CGA, CHAF1B, CHAMP1, CHCHD3, CHD1, CHD8, CHEK1, CHM, CHML, CHORDC1, CHUK, CIAPIN1, CIPC, CKAP2, CKAP5, CLASP2, CLCN5, CLIC1, CLIC4, CLINT1,
CLIP4, CLN3, CLOCK, CLTA, CLTC, CMAHP, CMAS, CMKLR2, CMTR1, CMTR2, CNKSR3, CNOT7, CNST, CNTN3, COA1, COA7, COBLL1, COG7, COIL, COMMD10, COMMD4, COPE, COPS3, COPS4, COPS6,
COPS7A, COQ10A, COQ9, CORO1B, CORO1C, COX7B, CPED1, CPNE3, CPSF2, CRK, CRNDE, CRNKL1, CRY1, CRYAB, CRYZ, CRYZL1, CSPP1, CTNNA1, CTSC, CTTNBP2NL, CUL2, CUL4A, CXCL12, CYP20A1, CYRIB,
DANCR, DARS2, DBNL, DCAF11, DCAF13, DCAF17, DCLRE1C, DCPH1, DCPS, DCTN4, DDHD1, DDX1, DDX18, DDX19A, DDX20, DDX21, DDX39A, DDX3X, DEPDC1, DHCR24, DHCR7, DHX15, DHX29, DHX38, DHX57,
DHX9, DIS3L, DKC1, DLAT, DLD, DLG1, DLGAP5, DMC1, DMKN, DNA2, DNAAF4, DNAJA1, DNAJB14, DNAJB6, DNAJC11, DNAJC15, DNAJC3, DNM1L, DOCK10, DOCK9, DOLK, DPH5, DPP3, DPP8, DPY30,
DRAP1, DRG2, DSTN, DTD2, DUBR, DUS3L, DUSP5, DYNC1LI1, DYNC2H1, DYNLRB1, ECD, ECHDC1, ECI2, EEF1A1, EEF1AKMT2, EEIG2, EFCAB14, EFNB2, EFTUD2, EGF, EGFLAM, EHD3, EID3, EIF2B2, EIF2B3,
EIF2B4, EIF3I, EIF3J, EIF4A3, EIF4G2, EIF5A2, EIF6, ELAC2, ELMO2, ELOVL1, ELOVL4, ELOVL5, ELOVL6, ELP1, EMC4, EME1, EMG1, EMILIN2, EML4, EMP3, ENDOG, ENSA, EOGT, EPB41L2, ERBIN,
ERCC8, ERI1, ERI3, ERLIN1, ERMP1, ETS2, EWSR1, EXD2, EXOC2, EXOC5, EXOC6, EXOG, EXOSC2, EXOSC7, EXOSC9, FAABTP, FABP4, FAIM, FAM107A, FAM167B, FAM171B, FAM217B, FAM32A, FAM91A1, FAM99B,
FANCI, FAR1, FAR2, FARS2, FARSA, FARSB, FASTKD1, FASTKD2, FASTKD4, FASTKD5, FAT4, FBN2, FBXO28, FBXO33, FBXO45, FBXO6, FDFT1, FDPS, FERRY3, FGF5, FH, FIGNL1, FIRRM, FLAD1, FNIP2,
FOXM1, FOXRED2, FRS2, FRY, FSD1, FTSJ3, FYTTD1, FZD6, GART, GAS2L3, GCAT, GCLM, GDAP1, GDI2, GEN1, GET3, GET4, GFM1, GFM2, GINS4, GJC1, GLCCI1, GLE1, GLOD4, GLRX2,
GLRX3, GLUL, GMFG, GNAI3, GNB4, GNG12, GNPDA1, GOLGA1, GON7, GOSR2, GOT1, GOT2, GPATCH2L, GPD2, GPN1, GPS1, GPSM2, GRAMD2B, GRHPR, GSKIP, GSPT1, GTF2A2, GTF2E2, GTF2H1, GTF2I,
GTF3C4, GTPBP4, GUF1, GULP1, GUSBP5, GYG1, HABP4, HACD3, HADHA, HAND2, HARS1, HAUS2, HAUS6, HAUS7, HCFC2, HDAC8, HDGFL3, HEATR1, HEATR3, HEATR5B, HEG1, HHEX, HIGD1A, HIPK3, HLTF,
HMGCR, HMOX2, HNRNPA1, HNRNPA3, HNRNPC, HNRNPD, HNRNPDL, HNRNPM, HOOK3, HP1BP3, HPS5, HSF2, HSP90AA1, HSP90AB1, HSPA13, HSPA4, HSPA8, HSPH1, HTATSF1, HTATSF1P2, HTR2B, HYCC1, HYLS1, ICA1L, IDE,
IDH1, IDH3A, IDH3G, IDI2-AS1, IER5, IFFO1, IFT122, IFT46, IFT56, IKBKB, IL12A, IMP4, IMPA1, ING3, INIP, INO80E, INPP1, IPO11, IPO5, IPO7, IPO8, IRAK4, IRF3, ITGA4, ITGA6,
ITGAE, JAG1, JAK2, JAZF1, KAT6A, KBTBD6, KCNE4, KCNK2, KCTD20, KDM1B, KDM2B, KHDRBS3, KIAA0586, KIDINS220, KIF14, KIF15, KIF18A, KIF1B, KIF20A, KIF20B, KIF22, KIF2A, KIF4A, KIF5B, KIFBP,
KISS1, KIT, KITLG, KLF5, KLF6, KLHL18, KLHL20, KNL1, KNTC1, KPNA1, KPNA2, KRAS, L2HGDH, L3MBTL2, LACTB, LAMTOR3, LANCL1, LARP7, LARS1, LAS1L, LASP1NB, LBR, LCORL, LDAH, LDHB,
LDLR, LEO1, LEPROTL1, LETM2, LIFR, LIG3, LIG4, LIMA1, LIN52, LIN7C, LINC01963, LLPH, LMNA, LOC100505501, LOC100506082, LPAR3, LPIN1, LPP, LRATD1, LRP12, LRP6, LRPPRC, LRRC58, LRRC59, LRRC71,
LSG1, LSM3, LSM4, LSM7, LTV1, LUC7L, LYPLA1, LYPLA2, LYSET, M6PR, MAD1L1, MAGT1, MALT1, MAMDC2, MAN2A1, MANEA, MAP2K4, MAP3K20, MAP3K7, MAP4K5, MAPK1, MAPKAP1, MAPRE1, MARK3, MBTPS2,
MCCC1, MCM3, MCM4, MCRS1, MDH1, MED1, MED13, MED21, MED24, MED6, MED8, METTL13, MFAP5, MFN1, MFSD1, MFSD8, MGARP, MICU1, MIER3, MKI67, MLF2, MND1, MOCS2, MORN2, MOSPD2,
MPDU1, MPHOSPH9, MPP1, MR1, MRFAP1L1, MRGPRF, MRPL13, MRPL15, MRPL27, MRPL30, MRPL35, MRPL37, MRPL38, MRPL40, MRPL42, MRPS10, MRPS11, MRPS16, MRPS26, MRPS27, MRPS9, MSH2, MSRB1, MSRB3, MTCH2,
MTERF2, MTFR1, MTHFD1, MTMR12, MTMR9, MTO1, MTOR, MTREX, MTRR, MVD, MVP, MYCBP2, MYG1, MYL6, MYLK, MYO5A, MYOF, NAA15, NAA25, NAA50, NABP2, NAGA, NANP, NAPA, NAPG,
NARS2, NASP, NAT10, NCAPG2, NCAPH, NCBP1, NCEH1, NDC1, NDE1, NDFIP1, NDUFA12, NDUFAF5, NDUFB1, NDUFB8, NDUFS5, NECAP1, NEDD1, NEDD4, NEIL3, NEK2, NEK4, NEMP1, NEURL1B, NFS1, NFYB,
NHERF1, NIBAN1, NIN, NLGN1, NME1, NMI, NMT1, NOAZFP, NOC2L, NOC3L, NOL10, NOL6, NOL9, NOP10, NOP16, NOP2, NOP58, NOPCHAP1, NOSIP, NRAS, NRDC, NSD2, NSDHL, NSG1, NSMCE4A,
NSUN2, NT5C3A, NT5C3B, NTHL1, NTN4, NUBPL, NUDT9, NUP133, NUP188, NUP205, NUP35, NUP42, NUP58, NUP93, NUP98, NXF1, NXPE3, OBP2B, ODF2, OGFOD1, ORC1, ORC2, ORC3, ORC5, OSBPL3,
OXCT1, PA2G4, PABIR2, PAFAH1B1, PAFAH1B3, PAK1IP1, PALB2, PALLD, PALS1, PARK7, PARP1, PARPBP, PBDC1, PBX3, PC, PCBP2, PCGF5, PCID2, PCLAF, PCMT1, PCNX4, PCYT1A, PCYT2, PDCD6IP, PDE12,
PDE4DIP, PDE5A, PDHA1, PDP1, PEA15, PECR, PEG10, PEX3, PGD, PHACTR2, PHAX, PHB1, PHF20L1, PHIP, PHKB, PI4K2A, PI4K2B, PIAS1, PIGO, PIK3C2A, PIN1, PISD, PITRM1, PKP4, PLA2G15,
PLAA, PLEKHB2, PLPBP, PLPPR4, PLRG1, PMCH, PMVK, PNN, PNPLA3, PNPT1, POGK, POLA1, POLDIP3, POLK, POLR1B, POLR1C, POLR2D, POLR2E, POLR2L, POLR3F, POP1, POP4, POR, PPA1, PPARG,
PPID, PPIE, PPIL4, PPIP5K2, PPM1B, PPP1CC, PPP1R3D, PPP1R7, PPP2R2A, PPP2R2B, PPP2R3A, PPP2R5D, PPP5C, PPTC7, PQBP1, PRC1, PRDX1, PREPL, PRKAA1, PRKAR2A, PRKAR2B, PRKD1, PRKDC, PRMT1, PRP4K,
PRPF18, PRPF3, PRPF31, PRPF38B, PRPF6, PRR34-AS1, PRRG1, PSEN2, PSG5, PSG9, PSIP1, PSMA1, PSMA2, PSMA3, PSMA4, PSMA5, PSMB1, PSMB3, PSMB5, PSMB6, PSMB7, PSMC2, PSMC3, PSMC4, PSMC5,
PSMD1, PSMD11, PSMD12, PSMD13, PSMD3, PSMD5, PSMD6, PSMD9, PSME3IP1, PSME4, PSMG1, PSPC1, PTCHD3P1, PTGER4, PTGES3, PTPN14, PTPRG, PUF60, PUS1, PXK, PYGB, QRSL1, QTRT2, R3HDM1, RAB11FIP2,
RAB28, RAB30, RAB3B, RAB5C, RAB7A, RABEP1, RACGAP1, RAD17, RAD50, RAD51D, RALB, RALGPS2, RANGAP1, RAP2C, RARS1, RASA1, RASAL2, RB1, RBM12, RBM12B, RBM15, RBM23, RBM26, RBM28, RBM34,
RBM39, RBM41, RBMX, RBMXL1, RCAN1, RCOR1, RDH11, RDX, RECQL, RFK, RFWD3, RFX5, RGS4, RHEB, RHNO1, RIF1, RIMOC1, RIOX2, RNF115, RNF138, RNF19A, RNF6, RNFT1, RNGTT, RNH1,
ROCK2, ROR1, RPAP3, RPE, RPF1, RPL11, RPL8, RPP14, RPRD1A, RPS3, RPS6, RRAGC, RRM1, RRP15, RRP9, RRS1, RTCB, RTN4, RTN4IP1, RUVBL1, RUVBL2, RYK, SACM1L, SACS, SAE1,
SAR1B, SCFD2, SCLT1, SCML1, SCO1, SCOC, SCRN1, SDAD1, SDC1, SDC2, SDHAF2, SDHB, SEC13, SEC61A2, SEH1L, SELENOI, SEMA3A, SEMA3D, SENP1, SENP7, SEPTIN11, SEPTIN2, SERAC1, SERTAD4, SET,
SETDB2, SF3B1, SF3B4, SFMBT2, SFPQ, SFRP1, SFXN4, SGK1, SGMS1, SGMS2, SGPP1, SH2D5, SHC1, SHMT1, SHOC2, SHTN1, SIPA1L1, SIRAL1, SIRT7, SKA1, SKIC3, SLC12A6, SLC25A11, SLC25A12, SLC25A30,
SLC25A32, SLC25A33, SLC25A39, SLC25A44, SLC25A46, SLC26A2, SLC30A6, SLC35B4, SLC35D1, SLC35D2, SLC35F5, SLC35G2, SLC38A1, SLC38A11, SLC38A7, SLC46A3, SLC4A7, SLC4A8, SLC52A2, SLC71A2, SLC7A6, SLC9A7, SLF2, SLIRP, SLIT2,
SLTM, SMAD5, SMARCD2, SMC4, SMIM15, SMIM43, SMIM8, SMUG1, SNHG3, SNORA25, SNORA61, SNRK, SNRPC, SNRPD2, SNTB2, SNX2, SOAT1, SOCS2, SOX11, SP1, SPAG9, SPATC1L, SPG7, SPRING1, SPRTN,
SRA1, SREK1IP1, SRFBP1, SRGAP1, SRPK1, SRRT, SRSF1, SRSF3, SS18, SSBP1, SSR1, ST6GALNAC5, STEAP3, STIL, STING1, STIP1, STK26, STK32B, STX3, STX8, STXBP5, SUCLA2, SUGP2, SUN1, SUOX,
SURF2, SURF4, SUV39H2, SVIP, SYAP1, SYT1, TACC1, TAF1A, TAF5L, TAF9, TAF9B, TASOR2, TBCE, TBX18, TBX5-AS1, TCEAL4, TCF21, TCHP, TCP1, TEFM, TENT4B, TENT5C, TEPSIN, TEX10, TFDP1,
TFIP11, TFRC, TGS1, THADA, THBS1, THOP1, TIGAR, TIMCC, TIMELESS, TIMM17A, TIMM17B, TIMM23, TIMM8B, TJP2, TM4SF1, TMA16, TMCO4, TMEM126B, TMEM131L, TMEM138, TMEM167A, TMEM168, TMEM200A, TMEM214, TMEM33,
TMEM41A, TMEM50B, TMEM64, TMEM97, TMSB15A, TMTC2, TMX2, TMX3, TNFRSF19, TNPO1, TNPO3, TOP2A, TOP3B, TOPORS, TOR3A, TOX, TPD52L2, TPM4, TPX2, TRAF5, TRAM2, TRAPPC2L, TRAPPC8, TRIP12, TRIP6,
TRMT13, TRMT2B, TRMT6, TRNT1, TROAP, TRPV2, TRUB1, TSEN2, TSLIG3B, TSN, TSR1, TTC1, TTC12, TTC33, TTC5, TUBB, TUBB4B, TUBG1, TUBGCP2, TUBGCP4, TWSG1, TXNDC9, TXNRD1, TYMS, U2AF2,
U2SURP, UBA3, UBA5, UBAP2L, UBE2A, UBE2F, UBE2L3, UBE2N, UBE3C, UBLCP1, UBXN2B, UCHL3, UCHL5, UEVLD, UGCG, UIMC1, UPF3B, UQCC1, UQCR10, UQCRC1, UQCRC2, UROD, USP10, USP13, USP14,
USP24, USP32, USP33, USP38, USP39, USP45, USP5, USP9Y, UTP11, UTP14A, UTP15, UTP18, UTP20, UTRN, UVRAG, VARS1, VBP1, VDAC3, VEPH1, VEZT, VGLL3, VPS26A, VPS35L, VPS45, WASHC5,
WDHD1, WDR1, WDR12, WDR20, WDR46, WDR77, XPO5, XPO6, XRCC4, XRCC5, XRN2, YIPF5, YTHDC2, YTHDF2, YWHAE, YWHAZ, ZBTB11, ZBTB2, ZBTB35, ZBTB6, ZC3H15, ZDHHC21, ZFPM2, ZGPAT, ZMPSTE24,
ZMYM1, ZNF207, ZNF235, ZNF24, ZNF26, ZNF271P, ZNF30, ZNF35, ZNF398, ZNF41, ZNF410, ZNF430, ZNF451, ZNF484, ZNF512, ZNF536, ZNF562, ZNF566, ZNF573, ZNF585A, ZNF587B, ZNF75D, ZNF792, ZNHIT1, ZRANB3,
ZW10
